Organism: Homo sapiens
Source: Harmonizome dataset LINCS L1000 CMAP Chemical Perturbation Consensus Signatures
Set type: small molecule perturbation
Association: gene-small molecule associations by differential expression of gene following small molecule perturbation
Measurement: gene expression by L1000 assay

Increased expression (227):
LRPAP1, NENF, BLCAP, MYBPC3, CELA3B, MON1B, CSPG5, PLIN1, PRND, R3HCC1L, HPSE, CTRL, POLR2J, ACTL7A, CHAT, NAALAD2, OSBPL2, ZFYVE9, IZUMO4, COLQ, CASP5, CRLF3, FDFT1, FNDC4, IDH3A,
SEC11A, ORC1, AKIRIN1, TOM1L2, KLK1, RPLP1, SHCBP1L, SLC25A3, ABHD4, RND1, THEMIS2, ADI1, ASF1B, TMA7, AURKC, PPP1CC, NPHS1, NUCB2, KDM4A, PNLIP, JPT1, COX5A, MYD88, IFNAR2, YPEL1,
CELA2A, KLHL25, PNP, PDCD4, BRINP3, NTSR1, FER, RPL32, RNF186, PPP1R17, SERPINA5, RLBP1, SNX11, COL17A1, RIMS3, GRAP, CPA1, AKAP3, ZDHHC14, NANS, SEPTIN6, PARD6A, PLA2G2D, TECR, SIGLEC5,
SPAG11B, TMEM164, KANSL3, LONRF3, RPS9, NMRK2, PDIA3, MUC13, NKX2-5, TTC39A, FZR1, CUZD1, SYT5, NOS2, CD70, SPR, TESK2, STIMATE, PDE4B, ZFTRAF1, ERO1B, SEMA4G, SMOX, RPS23, COX5B,
LOC283683, CHRNA5, DEDD, PIN1P1, SYNE2, GPR35, MXD1, RPL19, PRDX6, SLC38A12, ATP6V0B, EDC3, OAZ2, CELA2B, SOX3, TP53TG5, NDC1, F11R, MUC2, HUS1, CSNK2A2, FUT3, PPY, AURKB, SLC35D1,
NOS1AP, ACACB, PITX3, HOXD9, METTL2B, KANSL1L, GNMT, PILRA, C21orf91, EGR1, P2RX3, MISP, CASZ1, TMEM127, TOX4, PTTG1IP, TRIM15, VPS26A, SLC31A2, NTSR2, REXO5, GCAT, DUSP8, SNF8, BCL2L11,
MACO1, DCAF11, LEFTY1, RPS18, BRSK2, NXF3, C2orf72, TMEM53, CLEC2D, CCNE1, ANGEL1, DOK3, GUK1, MAB21L2, MYCNOS, MCF2, RPSA, CTNND2, BUD23, FDXR, MRPL18, PNLIPRP1, RBM38, SAP30BP, CAPN5,
ATG13, POM121, BTNL8, CPA2, PLA2G2A, TUBG1, CHST5, RPL7A, GID8, SYT1, TESC, ACSBG2, DMRT1, MT1G, CTRC, RPL37A, GCG, ACTN2, SMCP, SLC8B1, MTCH2, SPAM1, SIL1, RAD9A, GTF3C5,
ATG16L1, SIRPA, MPPE1, XRCC6, TNNI3, DMTF1, RPL27, OPRPN, PRSS3, IGSF1, IL22RA1, E2F8, NOCT, ZNF337, MS4A12, MARCHF2, SFT2D2, ADGRG2, MARCHF6, U2AF1, ACAA1, IGFLR1, ITPKA, ANGPT4, GCC1,
DNTT, STMN1

Decreased expression (212):
TPM1, COL1A1, RPL6, RPL22, SPRR1B, COL1A2, LUM, COL6A3, COL4A1, RPS3A, THAP12, COL3A1, LIMA1, MAP3K6, LOXL2, CLCA2, ACKR4, FOXF2, DDX47, HDAC2, SFN, NFE2L3, SERPINB3, ARMCX2, ZNF239,
SCAND1, WIPF1, LAMA4, S100A7, ACOX2, CD53, DUOX1, RND3, ECI1, COL5A1, NXN, WNT5A, NLGN1, TMEM204, COL6A2, RAB1B, FLOT1, STAT6, BMPR1A, CD207, FSTL1, CISD1, KANK2, TENM4, ALOX5AP,
NCKAP1, LOX, ECT2, TCF7L1, JHY, BRIX1, TACSTD2, ADAM12, JRKL, DMBT1, S100A8, TRIO, ADAM8, S100A9, SOCS1, FZD7, AHR, FTSJ1, MMP27, CD163, SERPINB4, RGS1, GLRB, MAGI2, FN1,
SNRPF, PBX1, FKBP9, AZF1, ANKRD6, KRT6A, SPARCL1, PTPN12, CEL, REXO2, SERPINH1, PDZK1IP1, MED17, ZNF154, TOP2A, EMID1, SMARCA1, COL6A1, STX6, SLC25A24, OLFML2A, CPLANE1, PTK2, PLAT, EMP3,
TNS2, SPRR1A, FOXF1, TSKU, GRIA2, TMEM43, RBFOX2, RAI14, CCNA2, IFNA7, RAB38, POSTN, NMBR, NABP1, SLCO2A1, FAM20B, CXCL8, LY6D, IGFBP4, FBN2, FLNC, CD63, IL19, TRIM48, PLK2,
NPR2, GSTM4, RCAN2, HLA-DPA1, KRTAP2-4, SCRN3, ANXA1, SSB, NUP205, METTL8, C1RL, PFN1, SCGB1A1, SETBP1, ENO2, IGF2BP2, LAMC1, FOXE1, SOX11, PAFAH1B1, HMGN4, VDAC1, TRIM16, WWC3, ZEB1,
CXCR4, VIM, SLC39A2, KRT5, KRT13, PDZRN3, TMEM109, TAS2R14, PHF3, NID2, WNT2B, TNFRSF25, CTSC, SORBS2, PLPP3, CRIM1, PDGFC, CNDP2, CALML3, S100A11, SINHCAF, MMP20, C1R, SPART, KERA,
MAN1C1, TGFB1I1, CSPG4, ZNF512B, GALNT7, RAB25, GOLIM4, MTPAP, DUSP5, PXN, CDK20, TPBG, FGF9, LOC100130331, DPYD, EHHADH, KRT35, PFN2, SPRR2B, H2AX, HOXB2, RPS15A, CDH11, TRAF5, ARHGEF17,
SULT1E1, CTSK, SIRT4, ABCC6, CUL7, CROCCP3, LAMP3, TTC28, H6PD, KCNJ3, ROR1, DRD1

Gene set: BRD-K25269762
